Experiment: CDX2 KO MOUSE GSE12999 CREEDSID GENE 773 DOWN
Species: Mus musculus (genes given as human orthologs)
Database: ChEA3 benchmark signatures
Content: genes that go down after a single transcription factor is knocked out, knocked down or overexpressed (GEO study)

Genes (4):
GKN1, TTR, HKDC1, GKN2
